Gene set: Sk-N-Be Mcm6 Interfered Interfering GSE159637 1
Species: Homo sapiens
Database: Enrichr library RNAseq Automatic GEO Signatures Human
Study: GSE159637
Set type: genes differentially expressed between conditions of a GEO RNA-seq study

Up-regulated or higher (250):
H2AC25, MLEC, ZNF426, REEP2, SEC13, RBL2, CEMIP, B4GALT1, DENND2A, TOP1MT, ARCN1, MICAL2, ADAM15, MRPL4, LONP2, TMEM119, UNC45A, CEP20, MAPK6, GOLGA2, ZNF423, KARS1, NUDC, EPN1, NES,
CTB-50L17.10, CLMP, CSTPP1, SETD7, CAMLG, ICMT, TAX1BP1, CHST2, CKAP4, HABP4, COPS8, ANXA6, ZDHHC7, PPP1R3B, POLR2D, TRAPPC12, REEP5, CRELD2, ZNF622, MTSS2, BCL7B, RRBP1, GDI1, FAM32A, NOLC1,
BTBD2, ZNF629, SF3B2, SIAH2, TTPAL, SECTM1, KDELR3, ANXA7, KLHDC3, SMARCE1, SCRT1, PRDX4, IFT27, AHSA1, ASCC2, NDUFS2, ZCCHC3, WIPI1, DUSP3, ZNF652, OSBPL5, HARS1, LPCAT1, MRPS34, HERPUD1,
MPHOSPH10, IER3IP1, ENSA, PPP2R5D, HSDL2, HDAC1, UBP1, NEFH, RASA3, KDM2B, ZNF252P, C2CD2, WBP11, INSIG1, PCDH18, STX12, PWWP2A, TLK2, APBA2, RBAK, MCF2L, POLR2C, GANAB, ZNF791, COLEC11,
FAM3C, TTBK1, RGS19, PITX1, ARHGEF9, PLCB4, LTBP1, ERLIN2, CA12, GYS1, RAD23A, MARVELD1, IGFBP4, IFI16, CDK14, PFKL, EEIG1, USO1, SART1, DDIT4, TOMM22, ITPR2, FNBP1, DNAJB12, PRAME,
EVI5L, IGFBP3, P2RY6, RABL6, DDIT3, TSC22D1, PCNX3, OGFR, G3BP2, ST13, TBC1D10B, LONP1, ERO1A, FHOD1, TLE5, RPUSD1, POLR3D, RAB2A, ZDHHC16, PLCB2, AKT1, ADCY9, ZKSCAN2, TPM4, PCDH1,
PPIP5K2, AKT1S1, NFE2L1, DEXI, TXNDC12, CHST14, MFN1, SNAPC2, ISG20L2, CENPBD1P, BICD2, TUFT1, SARS1, LYPD6, FOXP4, PSKH1, ARRDC4, EPDR1, ERLIN1, LPP, DNAJC3, KCNK3, TRAF3, VOPP1, EMC6,
CCDC80, KCNG1, TBC1D9B, ZNF664, ZDHHC18, KRT17, BCL7A, MRFAP1, ZNF248, CTTN, AMPD2, SOX12, MYO18A, LAP3, ECE1, FMC1-LUC7L2, DENND5A, MESD, TCF3, RIN2, PALM3, TCOF1, CD164, TMED9, FAIM2,
DDN, SLC6A8, TEX2, DHX37, ACO2, SYNGR2, EHD3, NUDCD3, GFPT1, CCN1, AP3D1, DCBLD2, C9orf78, KIF1C, THAP12, ZNF33A, MIMS2, PNRC1, ZNF317, ATF6, ZW10, R3HCC1, ASS1, LRRC4B, PDXP,
ARL10, CFAP36, EIF3F, RHOB, ZCCHC24, VASH2, SLC39A7, UBE3A, SYNJ2BP, NEMF, ARHGAP21, CREB3L2, P4HB, KDM6B, PPP1R9B, CYP1B1, GNA11, MXD4, SLC33A1, ZSCAN29, MTA1, PODXL2, ITGA9, ZKSCAN1, C11orf96

Down-regulated or lower (250):
AADAT, RDX, EXO1, CCND1, KPNA4, TMED10, DLAT, C9orf72, SYT9, CLSPN, MCM2, SYDE1, ARF1, SESTD1, HSDL1, CRKL, PHF2, ZNF367, TNPO1, SOCS2, HIPK3, HJURP, SMIM13, CDC7, LRRC17,
CMTM3, CASP2, RFC1, FCHO2, SLC10A4, CCNA2, ESCO2, MCM10, E2F2, ABHD17C, SFT2D2, TOX, VANGL1, ILF3, DNA2, SLC35A5, IL7R, CACUL1, FSCN1, TMEM237, ABHD2, EFR3A, PPP3R1, KIF18B, NUP153,
SPIN1, DTL, MCMBP, TDG, RNF152, RFC5, BRIP1, CFL2, MCM7, LPGAT1, ERBIN, RWDD4, PIM1, NPTN, CDCA8, PJA2, RASSF3, RYK, CIAO2B, TMEM184C, AKAP6, CSDE1, GJA1, RPS6KB1, RFTN1,
KDM3B, ZNF827, PRKX, ATP7A, ENPP2, MPDZ, ZNF804A, ANKFY1, NLN, B3GNT5, TMEM87B, G3BP1, KPNA2, ABCF1, ANKRD40, SECISBP2L, ATXN7L3, ENC1, FBXO5, SERBP1, BACH2, UBASH3B, GNB2, MCL1, AMMECR1,
SMC4, SHCBP1, DDIAS, TUBA1A, NUP210, H3-3B, COX6A1, SOX11, PPP6C, BTBD7, CRISPLD2, HMGN1, DPYSL5, SUMO2, TRIP13, MAP3K1, DUSP16, POPDC1, ARHGAP11A, RAB6A, LCLAT1, PHIP, DPYSL3, FEZ2, CDH2,
JAZF1, KIF11, SEPTIN10, RRP1B, CNOT6, CHEK1, GNB4, DTD2, UHRF1, CBX5, LMNB1, F2R, DYRK2, EPB41L2, NUCKS1, ACSL4, GALC, MAPK1IP1L, WDFY1, RBM14, PRKD3, C5orf15, STC1, NRP1, GMFB,
FERRY3, ARPP19, CDK8, GEN1, SNRPB, CLCN5, NUP50, RRM2, CDK1, PHTF2, SLC25A13, TMEM245, RAPGEF2, INSM2, MCM5, H2AX, MCM6, ESPL1, SKP2, MTMR9, PPP3CA, CKAP5, TUBB, DIAPH3, CNN3,
TOP2A, TOMM5, TXNRD1, UHMK1, MEX3C, RNF38, CDC14B, DAZAP2, AURKA, IQGAP3, WEE1, SEPTIN3, ABCB10, CCSAP, GRK3, GULP1, ISOC1, SEC11A, RTKN2, FAM171A2, USP46, TPR, FBXO28, RLIM, TMEM167A,
PPP2R1B, ATP11C, TPM1, ANLN, PPP1R15A, KIF20A, FUS, GRSF1, EIF1, BRCA1, CALR, RYBP, PGAM1, BLOC1S6, ENAH, ZBTB34, FBXO8, REEP3, RC3H2, TMPO, ADNP, PANK3, ANTXR2, RBPJ, EPAS1,
POLR3G, RPL7L1, VAPB, LAMP1, DBF4, HBS1L, TAOK1, MAD2L1, SLC25A24, LIN28B, ASF1B, ASPM, PPIF, LEPROTL1, CAPZA1, COQ10B, MAP4K3, QKI, SACK1D, FAM91A1, PLAU, ARPC5, EIF4EBP2, PRSS12, PAQR3
